# Ethanol-3000 mg/kg in Saline-Rat-Liver-0.25d

Organism: Rattus norvegicus
Source: Enrichr library DrugMatrix
Set type: genes differentially expressed in rat or human cells and tissues after a compound
Resource: https://ntp.niehs.nih.gov/drugmatrix/

Up-regulated or higher (315):
Enc1, Hspa8, Slc27a2, Brd2, Ndufs2, Ccr5, Azgp1, Ppp4r3a, LOC120101643, Uqcrh, Mrps35, Baat, Rraga, Faap24, Hbs1l, Tnfrsf9, P4hb, Uqcrc2, Insig2, Fos, Fetub, Tst, Pabir1, Acp3, Lipc,
Hmox1, Anapc11, Stmp1, Fmo1, Hal, Gck, Agt, Cs, Sert1, Tnf, Cfi, Pecr, Sumo3, Ppdpf, Dapk1, Ndel1, Katnbl1, Rpl10a, Scp2, Tpt1, Psmb7, Bach1, Pkdcc, Apoa5, Cpq,
Rps15, Gadd45a, Gckr, Vps29, Jun, Orm1, Atp5f1c, Fah, Dmgdh, Akr1d1, Fth1, Kcna2, Pyroxd2, Etfb, Psma1, Hp, Prdx1, Glod5, Immt, Unc5a, Adora3, Osgin1, Abraxas2, Cxcl1, Cox5a,
Sec22b, Pklr, Mrpl28, Klkb1, Mag, Junb, Rpl35a, Alb, C4bpb, Abcb11, Aspg, Pck1, Cyp4f6, Psmb3, Bhlhe40, Apoa1, Agpat2, Vkorc1, Ifrd1, Ctsc, Med4, Sdc2, Rpl12, Hhex, Avpr1a,
Acta2, Serpina3n, Col18a1, Pdk4, Gatad2b, Pgap6, Rpl32, Fgb, Slpi, Akap4, Oxr1, Otc, Cpt1a, Klf9, Serpind1, Ppm1f, Chst10, Kti12, Stk38, Txndc15, Capn15, Prdx2, Apoe, Sephs2, Raly,
Mrps5, Creb1, Rps3a, Pttg1ip, Pdk1, Nrep, Eif2s2, Ypel3, Iah1, Acsl1, Clpx, Prodh2, Tat, Arf5, Plg, Adra1b, Proc, Zfx, Fam3a, C9h2orf69, Perp, Sub1, Herpud1, Etf1, Pbld1,
Tmem256, Mcee, Daam1, Ldha, Pnrc1, Serpina11, Gldc, Ccng1, Ces1c, Polg2, Slc34a2, Slc25a3, Asic3, Ap2b1, Srsf5, Serping1, Prpsap2, Eif5, Zfp36l1, Khk, Ang, Apoo, Pdia4, Bsg, Retreg1,
Peli1, Sult2a1, Bag3, Dgat2, Tsku, Rack1, Ghdc, Me1, Anapc2, Adipor2, Nudt4, Gjb1, Pc, Tmbim6, Crem, Mdh1, Cox18, Ptgis, Mmp2, Dusp2, Id2, Atp5f1d, Cavin3, Aopep, Vtn,
Mif, Fabp7, Slc2a5, Eci3, Adra2b, RGD1561181, Ier2, Slc38a2, Fabp1, Sigmar1, Banf1, Mgat3, Serpina3m, Atf3, Atp5mc1, Sst, Abcc6, Cth, Abcc2, Atp5po, Kynu, Ibsp, UGT1A6, Tmub1, Cpb2,
Emc3, Rps11, Mdh2, Dazap1, Popdc2, Pigr, Pld2, Ldhal1, Slc25a30, Ctsl, Adh1c, Phlda3, Tpsb2, Atp5mf, Nupr1, Slc37a4, Rrp7a, Hoga1, Klf6, Slc3a2, Psmd3, Hpn, Sars1, Hspb3, Aox1,
Gars1, Mfsd2a, Zeb1, Ugt2b15, Grn, Mtarc1, Chac1, Ninj1, Tpm4, Cdkn1a, Slc16a1, Dio1, Mat1a, Kat2b, Hfe, Lurap1l, Zfp36, Fbp1, Psmg1, Rpl29, Ephx1, Sdhb, Hmga2, Vps51, Ppp1r3c,
Shmt2, Kmt2b, Fzd5, Cyp17a1, Abtb2, Rpl10, Lamtor1, Btg2, Chka, Papss1, Med1, Pxmp2, Hmgcr, Smad5, Psma6, Usf2, Slc22a7, Eif3g, Srd5a1, Foxa3, Tmem205, Rai14, Rps17, Timm23, Rdh16,
Nlgn2, Ssna1, Asgr2, Tsc22d1, Pts, C3, Nptxr, Atp5mc2, Slc25a25, Cops9, Arg1, Dnajc3, Araf, Acadl, Gdf15

Down-regulated or lower (285):
Aadac, Acaa1b, Acaa2, Acadm, Acadvl, Acp2, Acsl4, Acy1, Adi1, Adtrp, Ahcy, Aif1, Akr1c14, Akr1c3, Akr7a3, Alas2, Aldh3a2, Ammecr1l, Ankrd13c, Ankrd46, Apcs, Apoa2, Apoc1, Arl2bp, Asgr1,
Atp5f1a, Atp5mc3, Atp6ap2, Atp6v0b, Babam2, Bcap31, Bckdhb, Bkgd, Bri3, Bzw1, C18h18orf32, C1galt1c1, C2, C9, Ca3, Cad, Ccl6, Cd302, Cd63, Cd74, Cdc42, Cdc50a, Cdh1, Cdo1, Cept1,
Churc1, Cib1, Cisd1, Clec4a3, Clp1, Cmc1, Cnn3, Comt, Cops4, Cp, Ctsf, Cul3, Cyb5a, Cyp1a2, Cyp2c11, Cyp2c22, Cyp2c6, Cyp2e1, Cyp3a18, Cyp51, Cyp7a1, Dab2ip, Dcxr, Ddc, Diaph1,
Dnaja2, Dnpep, Dpyd, Dpys, Dusp7, Eef2, Egfr, Emc10, Emc2, Enpep, Enpp2, Erlin1, Esd, Fam98a, Fbxo9, Fcgrt, Fndc3a, Ftcd, Furin, Gamt, Gbe1, Gc, Gchfr, Gclm, Gda,
Glul, Glyatl2, Gnmt, Gnpnat1, Grhpr, Grpel1, Gsta2, Gstm1, Gstt3, Gucy1b2, Gys2, Haao, Hacl1, Hadh, Hao2, Havcr1, Hnrnpm, Hprt1, Hrg, Hsd17b2, HSD3B, Hspa5, Hspe1, Idi1, Isca2,
Itih3, Itih4, Itpa, Pnp, Larp4b, LOC100910973, LOC685548, Lsm5, Ltap1, Lypla2, Macroh2a1, Maob, Map2k5, Mgmt, Mgst1, Mpc1, Mpnd, Mrfap1, Mrpl16, Mrpl41, Mrpl43, Mrps27, Mrps30, Mrps7, Msmo1,
Mtarc2, Myd88, Ndufa3, Ndufa5, Ndufb11, Nedd8, Nfe2l2, Nfib, Nipsnap3a, Nme2, Nme3, Nomo1, Nr1h4, Nsdhl, Oas1k, Ola1, Ostf1, Pacc1, Pah, Pcbp1, Pdcd6ip, Pdia3, Pdia5, Pemt, Pgcka1,
Pitpnb, Plin3, Plpbp, Pmpca, Pnpt1, Polr2g, Pon1, Pon2, Ppa1, Ppp1cb, Psma4, Psma5, Psmc2, Psme1, Psme2, Rab11a, Rab5if, Rarres2, Rbbp7, Rbis, Rbm25l1, Rbp1, Retsat, RGD1564906, RGD1565157,
Rida, Rnase4, Rnf10, Rnf128, Rnf181, Rnls, Rpl23, Rpl39, Rpl6, Rpp14, Rps19, Rps20, Rps8, RT1-Da, S100a16, Sc5d, Sec11a, Selenof, Serpina10, Serpina3c, Slc26a8, Slc38a3, Slc40a1, Slco2b1, Smim14,
Smpd1, Snrnp27, Snrpel1, Snw1, Sod2, Sparc, Spcs3, Spp2, Stac3, Stat2, Stt3b, SULT1C1, Sult1e1, Swi5, Tacr1, Tbca, Tcp1, Tfam, Thap3, Timm10, Timm13, Timm8a1, Tm9sf1, Tm9sf2, Tmed2,
Tmed7, Tmed9, Tmem14c, Tmem176a, Tmem218, Tmem223, Tmem50a, Tmem97, Tprg1l, Tram1, Trappc13, Trim27, Tsen34, Tspan12, Tubb4b, Txn1, Txnip, Tyrobp, Uba2, Ube2b, Ube2l6, Ubl3, Ugp2, Unc50, Urod,
Use1, Usp18, Vegfa, Vps25, Washc3, Xylb, Yipf1, Yipf5, Yrdc, Zfand6
